Organism: Homo sapiens
Source: CM4AI KOLF21J CRISPRi Gene Perturbation Atlas, Harmonizome

Up-regulated genes (225):
CRADD, LACTB2, KIAA0825, CADPS, TAS2R5, AQP6, PAPOLB, GP1BB, GCGR, TP53, CTSW, MFAP4, C1QTNF9, WNT16, ALDH3B2, TTC9B, FAM135B, INPP5J, TRH, ZFP62, DRICH1, GCSAM, NOTCH2NLB, RFK, HAMP,
FAM81B, SUOX, KLF1, TPTE, UTS2R, ZNF593OS, LSP1, CFAP206, GOLGA8H, H3C3, TRARG1, USP28, HHEX, MSC, ERAP2, UNC45B, DYNLRB2, MLANA, HEATR9, SERPINB2, CTXND2, AMIGO3, CYP4B1, PIGW, LVRN,
TMPRSS11F, TMEM151A, IGF1R, CD40, SPAG17, MYCT1, CCR3, FMO3, CKM, ITGAM, RAB11FIP3, HHIPL2, CIMAP2, MYOC, EIF4E1B, ENTPD5, ZNF534, SLC9C2, FXYD3, HMGB4, KCNE4, SDR16C5, H4C12, PGLYRP2, KCNT2,
FGFR1, CLNK, APOC2, ZNF346, NKX6-2, SFT2D1, DDX53, BMP5, DRD5, PABIR2, MRTFA, OR6C4, DCT, SPATA31G1, CNTN6, CIMIP4, SDF4, CRB1, ALDH1A1, PRDM9, MATCAP2, PRR5L, NMS, TBC1D10C, LTK,
LY6G6F, CATIP, KCNT1, KRTAP13-4, TMEM107, PAX8, HPCAL4, IFNE, C1GALT1C1, NYX, IRX4, RUNDC3B, DGAT2L6, RGS11, TSPAN32, PRAP1, UBE2U, NSG2, MUC16, SH3TC2, MS4A4E, TMEM225B, LSM12, MUC22, COX15,
BRINP2, CD244, KCNE2, CLEC4C, TMPRSS13, SPATA22, FAM3D, STOM, LTB4R2, ANKRD33B, CD19, APOBEC4, CD79B, OR13G1, EIF2S3B, SPINK13, STAP1, POLA2, RAPGEF4, COPS3, LTB, PGA5, ARMC9, GALNT15, CX3CR1,
GBGT1, SMIM31, PON1, PCDHA6, TSLIG3A, FNDC8, EVI2A, EOMES, ADH1A, TRRAP, EGR2, TMEM176A, GJB6, TBX3, PCDHA7, GJB4, MYH6, MYO1D, CSTL1, PPP1R14C, BSX, GOLGA6C, GTPBP2, ABCA4, ART1,
HCLS1, MTNR1B, VSX1, ATP6V1B1, NHLRC4, TAGLN, RANBP17, ERVV-2, SOAT2, RANBP3L, GUCA2A, RFPL1, GTF2A1L, SCN10A, TMPRSS12, DUOXA1, C2orf66, FETUB, CD1C, CTSE, SYT5, KLK7, ANKRD30B, ABHD17C, CHRNG,
GPR55, NPIPA8, CNFN, CFAP107, CDKN1A, PAX2, RBBP8NL, RFX7, TMEM164, HBZ, VCF2, PCDHAC2, S100B, IGFBP1, GORAB, ZNF783, TLR8, PNMA6F, OR2I1, IMPG1, PRDM7, NCR3, PLAGL1, H2AC1, TRIM10

Silenced gene: CRTC1
